Organism: Homo sapiens
Source: Enrichr library Proteomics Drug Atlas 2023
Set type: proteins whose abundance changes after treatment with a compound
Resource: https://www.nature.com/articles/s41587-022-01539-0

Up-regulated or higher (143):
TMEM14C RBPJL NEIL1 ZNF691 PRELID1 EPHA5 TOR1AIP2 SGK3 ZNF430 COPE RPUSD1 NDUFAF3 KLHL21 PEX5 JMJD8 CIAO2A ACTR1B PWWP3A SPIRE1 ODC1 PRMT2 MZT2B MADD PER1 ZNF324
ENO1 PLEKHH3 NOLC1 KCTD17 MBOAT2 DENND5B PPTC7 SH3BP5L ACD MREG MVB12B KLHL27 TRAM2 NR2C1 EIF4G1 TOB2 USP48 ETNK2 CILP2 DMWD MYORG GLO1 SYDE1 PUM1 PRXL2C
AMD1 NECTIN3 CLOCK DUSP14 CNEP1R1 SBF2 CAMK1D RASSF5 COX10 COMMD3-BMI1 STARD7 CDC34 SEC22A FAM89A PTPRD CENPE SCLT1 ZNF646 MSANTD4 SIRT2 MRNIP ANKH ATXN7L3B ZNF197 ERCC8
COMMD8 ZBTB43 CCDC88C TRAPPC2 TMEM175 ZNF496 UBAP1 CADPS CCDC127 CPA4 CLTA GEN1 TBC1D13 FAM177A1 EPC1 MGMT GAS2L1 CCDC18 FSIP2 SNRNP35 APEX2 MEX3C SLC35B1 GAS2L3 CCNB1
MID1IP1 CEP55 ATN1 ALS2CL DIPK1A GNPTAB MIER2 ZC3H10 TRPM7 SHPRH SNTA1 ATP6V0D1 DGKH JOSD1 IFITM3 TAB2 TBC1D30 RFWD3 GNPTG ZNF367 METTL26 WNT16 SPPL2B MPHOSPH9 RGP1
BRF2 WWC1 PRKCQ SELENBP1 GATA6 RFX3 NEDD4 SIRT3 BRMS1L PPP2CA CAPRIN2 CACNA2D2 IFT54 RESF1 ABHD15 DOHH GALT CASKIN1

Down-regulated or lower (146):
CCPG1, CCDC82, VEZT, MINDY2, KIF21B, UVRAG, S100A14, PPM1L, CEP89, ARHGEF3, ENTPD5, TAF1L, MTUS2, WDTC1, PGPEP1, ANTXR1, NDUFAB1, NOP10, DBI, KLK6, KCNN4, RUNX2, SERPINE1, TMSB10, FCSK,
AZI2, ZNF48, ZIC5, TMEM51, F8, ATP9A, YY1AP1, ADCY10, NTSR1, YDJC, SLC1A1, FZR1, FCHO1, EPG5, UBE2G2, C2CD4C, ZNF114, TIMM8A, ALPK3, SRF, TMEM179B, KMT2B, ZNF460, PIP5K1A, PPP1R13B,
ADIRF, SELENOK, TOPORS, MARCHF6, IMMT, ZNF823, KLC1, MKRN1, ABHD17C, ABCA13, PDGFRL, UNC80, F2R, CDC42EP2, PLEC, FBXL17, RADX, KIFC3, CD58, B4GALT7, MAPK7, CEP295, NEK4, LTBP3, ZBTB39,
PUM2, MMACHC, POMP, SIGIRR, BHLHA15, SNAP47, APOBEC3F, RUNX3, HSPA1L, AGPAT2, COL6A6, ZIC2, ALDH1A3, BRK1, CUX1, ABLIM2, GDF15, DHRS3, DTNA, PIWIL2, RARA, TSTD1, PDE4DIP, PDK1, VWA3B,
BRD7, B3GNT3, BANF1, THEM4, TTLL4, SLC17A5, SOCS2, ARHGAP23, GALNT13, GGPS1, SERINC1, CASP10, TIMM13, EDEM2, BSDC1, ADGRF1, FADS1, RAB19, GTF2A1, CYP2U1, ARAP3, OTUB2, NFKBIL1, ABCD4, HSBP1,
DPY30, MXRA7, LGALSL, KLF13, MSANTD2, SETD6, ERH, TNFRSF6B, ABHD17B, TMEM200A, ZRSR2, USF1, BLOC1S1, MCFD2, GRK5, BICRA, CYP4F22, IGFBP3, KHNYN, LYSMD2, TMEM185B

Gene list: 3-Benzyloxyaniline
